Organism: Mus musculus
Source: Enrichr library RNAseq Automatic GEO Signatures Mouse
Set type: genes differentially expressed between conditions of a GEO RNA-seq study

Up-regulated or higher (250):
1700123O20Rik, 4930523C07Rik, Abca1, Acap2, Acsl5, Aldh18a1, Alg2, Alg9, Amdhd2, Ank, Ano1, Anxa11, Arap2, Arhgap6, Arhgdib, Arl14ep, Arnt2, Asns, Ate1, Atf4, Atf5, Atp13a3, Atp2a3, Axl, B4galt1,
B630019K06Rik, Bambi, Bbx, Bmal2, Bmper, Btbd17, Btg3, C1galt1, Cars1, Cavin4, Cd109, Cd151, Cd44, Cdkl2, Ceacam1, Cemip, Ces2d-ps, Ces2g, Cggbp1, Chst1, Ciart, Cimap1c, Clic4, Clmb, Cngb1,
Cnnm4, Col6a3, Cplx2, Cpt1a, Cracr2b, Csgalnact1, Cth, Cxcl14, Cyb5r1, Dcst1, Dennd4b, Dhh, Dhx34, Dnajc10, Dner, Emp1, Emp2, Eps8, Etv5, Eva1c, Fam13c, Fam20c, Fbxo2, Fetub, Fgfr1,
Fgfrl1, Frmd4a, Fyb1, Gabbr1, Gamt, Gapdhrt2, Gas6, Gch1, Gcnt4, Gm10382, Gm15710, Gm19498, Gm9775, Gmfb, Gpr141, Gpr162, Gpt2, Grb14, Grem1, Gria1, Gtpbp6, Has2, Herpud1, Hivep1, Hoxb9,
Hspb8, Htatip2, Hunk, Hyi, Id4, Ifnar1, Igfbp4, Igsf8, Il22ra1, Il3ra, Insyn1, Itga6, Itga8, Itgb4, Jag2, Jund, Kif21b, Kif27, Klf4, Klhl1, Mafa, Krt20, Ldhd, Lmtk3, Lpgat1,
Lrrc8d, Ltbp3, Mafb, Man1a, Map1a, Map3k6, Mapk6, Marchf9, Mgp, Mipol1, Mlph, Mx2, Mxra8, Mycn, Myo5a, Nav3, Nceh1, Ndfip1, Nek7, Nkap, Noxo1, Npy4r, Nt5e, Oaf, Oma1,
Osbp, Osbpl6, Pam16l, Pcdhga4, Pck2, Pcyt1b, Pde8a, Pde9a, Pdgfa, Pi15, Pik3c2b, Plcb1, Plcd1, Plp1, Pls3, Plxna3, Prelp, Prpf40b, Prph, Prss16, Prss36, Pycr1, Qtman, Rab27b, Rab43,
Rab6b, Rab7b, Rai14, Reep6, Repin1, Rfesd, Rhbdd1, Rhox4d, Ric8a, Ro60, RP23-328F3.4, Rrm2b, Selp, Serpinb8, Aig1, Sh3rf1, Slc1a3, Slc1a4, Slc25a15, Slc2a3, Slc35d1, Slc36a4, Slc39a10, Slc44a1, Slc66a3,
Slc6a9, Slc7a11, Slco2a1, Smurf1, Snai3, Sncg, Socs5, Sox13, Spint2, Spire1, Spmip3, Spop, Sptbn4, Stk40, Sugp2, Svip, Tafa5, Tagln2, Tbc1d1, Tbc1d20, Tcea3, Tgfb1, Thsd1, Timp1, Timp2,
Tmem123, Tmem150a, Tmem151a, Tmem8b, Tmtc2, Trib3, Tshz1, Tshz2, Ttc28, Ubald1, Ufl1, Uri1, Uso1, Usp17lb, Usp17le, Vamp4, Ywhag, Zan, Zbtb16, Zcchc14, Zdhhc17, Zdhhc21, Zfp57, Zfp612, Zyg11b

Down-regulated or lower (250):
1110002E22Rik, 4930579G24Rik, Acat1, Actn1, Ago1, AI661453, Aif1l, Ak3, Akap12, Ankrd13b, Ankrd44, Apoc4, Arg2, Arhgap36, Arid3b, Atp1b1, Atp5mg, Atp5mj, Atp5pd, Atp6v1b2, Basp1, Brwd3, Cacna1g, Cacul1, Camkmt,
Cbs, Ccdc78, Ccm2, Cdc14a, Cdc50c, Ces1g, Cgn, Clec2d, Cnbd2, Cntln, Col1a1, Col7a1, Cpap, Crocc2, Ctns, Cubn, Cyb5r4, Dapp1, Dcbld1, Dchs2, Ddah1, Depdc1a, Dnm3, Dock4, E2f2,
Eeig1, Efcab5, Eif4a-ps4, Eif4e1b, Elf4, Entrep1, Eomes, Epha4, Epha7, Erhrt-ps, Ethe1, Ets1, Eva1b, Eya1, Fbxo33, Fig4, Fmc1, Frk, Fut4, Gm10076, Gm10146, Gm10163, Gm10241, Gm10288, Gm10709,
Gm10735, Gm12112, Gm14117, Gm15725, GM17732, Gm20683, Gm28374, Gm43587, Gm5105, Gm8186, Gm8325, Gnptg, Golga7b, Gprin1, Grk5, Gtf2b, H2-T7, H3c8, Hacd4, Hadhb, Hcn3, Hdhd5, Hmgn5, Hoxb2, Hs3st3a1,
Hsd17b14, Hycc2, Idi1-ps1, Il15ra, Il1rl2, Kat2b, Kbtbd8, Kcnu1, Khdrbs3, Klhdc3, Lasp1, Lats2, Lcor, Lepr, Letmd1, Lgals9, Lhfpl4, Madd, Map2k3, Map3k20, Map3k9, Mapk8ip1, Mbd1, Mia2, Mkrn1,
Mlxip, Mme, Mreg, Msrb3, mt-Co3, Mtf1, Mtus1, Myo7a, Ndufa12-ps, Ndufa3, Necap1, Nedd9, Nfatc2, Noa1, Nr1h4, Nrip3, Nxpe3, Oacyl, Olfm2, Or1o4, Orc1, Pakap, Paqr4, Pcdhgb6, Pcgf3,
Pdcd5-ps, Pde4c, Phf21b, Phldb3, Pkia, Plaat3, Plagl2, Plch1, Plekhh1, Plppr4, Pmch, Pnma1, Pnpt1, Polq, Ppif, Ppm1e, Ppm1l, Ppp1r12b, Ppt2, Prg4, Prkcd, Prr14l, Psme2, Ptgds, Ptprb,
Pus10, Rc3h2, Rex2, Riiad1, Rin3, Rnaset2b, Rnf44, Rps12, Rps27a-ps3, Rps6-ps4, Samhd1, Sap18, Sarm1, Scai, Scamp5, Scara3, Scnn1a, Setd7, Sh3bgrl2, Sh3bp5, Siglecg, Slc12a2, Slc36a1, Slc7a3, Slit1,
Smarca1, Smim24, Smpd3, Snx7, Sobp, Spon2, Sprr2k, Srd5a1, Srl, Ssh2, Suclg2, Syp, Tada2b, Tapbpl, Tbc1d9, TCTE3, Tead3, Tekt2, Tfrc, Tgfb2, Tigd3, Tmc3, Tmem131l, Tmem51, Tmem88,
Tmod3, Tmt1a2, Tnfrsf11a, Tnfsf15, Tor1b, Tpd52l1, Traf4, Trim12a, Trpa1, Tsen54, Ttll3, Ubtd2, Ucn2, Uqcrc1, Vdr, Vwce, Wasf1, Wdr35, Wls, Zbed6, Zbtb34, Zfp410, Znf41-ps, Zswim8, Zwint

Gene list: 889Pf Fluid Disseminating Cd109 GSE84448 1
Study: GSE84448
